Organism: Homo sapiens
Source: Enrichr library LINCS L1000 Chem Pert
Set type: genes differentially expressed after treatment with a drug or compound
Resource: https://clue.io/

Up-regulated or higher (87):
- KRT19 (keratin 19)
- IRF7 (interferon regulatory factor 7)
- NNMT (nicotinamide N-methyltransferase)
- SLC1A1 (solute carrier family 1 member 1)
- ASNS (asparagine synthetase (glutamine-hydrolyzing))
- CCNG2 (cyclin G2)
- VNN1 (vanin 1)
- CCPG1 (cell cycle progression 1)
- TFF1 (trefoil factor 1)
- COLEC12 (collectin subfamily member 12)
- ELF1 (E74 like ETS transcription factor 1)
- RNASET2 (ribonuclease T2)
- SEL1L3 (SEL1L family member 3)
- STC2 (stanniocalcin 2)
- MARCKS (myristoylated alanine rich protein kinase C substrate)
- KLF9 (KLF transcription factor 9)
- AGR2 (anterior gradient 2, protein disulphide isomerase family member)
- SMPDL3A (sphingomyelin phosphodiesterase acid like 3A)
- SPINT1 (serine peptidase inhibitor, Kunitz type 1)
- PGGHG (protein-glucosylgalactosylhydroxylysine glucosidase)
- RHOBTB1 (Rho related BTB domain containing 1)
- TSPAN13 (tetraspanin 13)
- SQSTM1 (sequestosome 1)
- LXN (latexin)
- ZNF91 (zinc finger protein 91)
- LGALS3 (galectin 3)
- ATP2B1 (ATPase plasma membrane Ca2+ transporting 1)
- MAST2 (microtubule associated serine/threonine kinase 2)
- SPATA20 (spermatogenesis associated 20)
- CEACAM6 (CEA cell adhesion molecule 6)
- SOX9 (SRY-box transcription factor 9)
- F2RL1 (F2R like trypsin receptor 1)
- PHGDH (phosphoglycerate dehydrogenase)
- TXNIP (thioredoxin interacting protein)
- SRPX (sushi repeat containing protein X-linked)
- IL6ST (interleukin 6 cytokine family signal transducer)
- PCOLCE (procollagen C-endopeptidase enhancer)
- CCDC92 (coiled-coil domain containing 92)
- LGALS4 (galectin 4)
- MFAP5 (microfibril associated protein 5)
- GRN (granulin precursor)
- TNFRSF21 (TNF receptor superfamily member 21)
- KRT18 (keratin 18)
- VGLL3 (vestigial like family member 3)
- MAFF (MAF bZIP transcription factor F)
- DNAJC12 (DnaJ heat shock protein family (Hsp40) member C12)
- SSPN (sarcospan)
- S100P (S100 calcium binding protein P)
- PERP (p53 apoptosis effector related to PMP22)
- PTX3 (pentraxin 3)
- DAB2 (DAB adaptor protein 2)
- TPP1 (tripeptidyl peptidase 1)
- SLC67A1 (solute carrier family 67 member 1)
- SLC6A8 (solute carrier family 6 member 8)
- KRT8 (keratin 8)
- BHLHE41 (basic helix-loop-helix family member e41)
- MYLK (myosin light chain kinase)
- ZCCHC24 (zinc finger CCHC-type containing 24)
- MMP7 (matrix metallopeptidase 7)
- ADAM12 (ADAM metallopeptidase domain 12)
- CDH11 (cadherin 11)
- KLF4 (KLF transcription factor 4)
- FZD7 (frizzled class receptor 7)
- LDOC1 (LDOC1 regulator of NFKB signaling)
- PLBD1 (phospholipase B domain containing 1)
- IDS (iduronate 2-sulfatase)
- QPCT (glutaminyl-peptide cyclotransferase)
- TST (thiosulfate sulfurtransferase)
- BICC1 (BicC family RNA binding protein 1)
- COL11A1 (collagen type XI alpha 1 chain)
- XIST (X inactive specific transcript)
- CPB1 (carboxypeptidase B1)
- WLS (Wnt ligand secretion mediator)
- JAG1 (jagged canonical Notch ligand 1)
- CD163 (CD163 molecule)
- CD58 (CD58 molecule)
- P4HTM (prolyl 4-hydroxylase, transmembrane)
- RHOBTB3 (Rho related BTB domain containing 3)
- F13A1 (coagulation factor XIII A chain)
- MAOA (monoamine oxidase A)
- FXYD3 (FXYD domain containing ion transport regulator 3)
- NBPF10 (NBPF member 10)
- ITGB1BP1 (integrin subunit beta 1 binding protein 1)
- RAB11FIP2 (RAB11 family interacting protein 2)
- PRR7 (proline rich 7, synaptic)
- MTMR11 (myotubularin related protein 11)
- ITGA6 (integrin subunit alpha 6)

Down-regulated or lower (68):
CEP55, RRM2, MRPL57, CCNA2, UCHL1, MCM10, UBE2C, MTSS1, KIF20A, NR2F2, MCM3, CAV2, TXNDC9, PLK1, GINS1, MAPKAPK3, ALDH3A1, RANBP1, CDKN3, ZMYM2, HJURP, MCM5, HNRNPD, LAPTM4B, DLGAP5,
SKP2, USP1, PCLAF, YKT6, STMN1, GPX3, CENPN, DTL, GINS2, ITGB1BP1, CENPU, CFH, CCNE2, SMC4, SERPINE1, MAL, RFC2, PBK, VRK1, EZH2, CAV1, RFC3, CDK1, EFEMP1, NCAPG,
MRPL12, PBX3, PCP4, KIF14, CDC6, ALDH1A3, PAICS, H4C3, OLFM1, PRPF4, POLE2, MCM4, MMP12, TMEM97, EXO1, CDC7, FABP5, SYCP2

Set: LJP007 PC3 24H-NVP-TAE226-10
